LJP008 HA1E 24H-I-BET-10
Homo sapiens, Enrichr library LINCS L1000 Chem Pert

Set type: genes differentially expressed after treatment with a drug or compound
Resource: https://clue.io/

Up-regulated or higher (117):
- AAMDC (adipogenesis associated Mth938 domain containing)
- ADH1B (alcohol dehydrogenase 1B (class I), beta polypeptide)
- ADI1 (acireductone dioxygenase 1)
- AKAP12 (A-kinase anchoring protein 12)
- AKR7A2 (aldo-keto reductase family 7 member A2)
- ARHGAP29 (Rho GTPase activating protein 29)
- ASMTL (acetylserotonin O-methyltransferase like)
- ATF3 (activating transcription factor 3)
- ATP1B3 (ATPase Na+/K+ transporting subunit beta 3)
- ATP5IF1 (ATP synthase inhibitory factor subunit 1)
- BBLN (bublin coiled coil protein)
- BLNK (B cell linker)
- BTG2 (BTG anti-proliferation factor 2)
- C14orf132 (chromosome 14 open reading frame 132)
- C1orf115 (chromosome 1 open reading frame 115)
- CCDC85B (coiled-coil domain containing 85B)
- CCNG2 (cyclin G2)
- CD24 (CD24 molecule)
- CD36 (CD36 molecule (CD36 blood group))
- CDKN1A (cyclin dependent kinase inhibitor 1A)
- CEBPD (CCAAT enhancer binding protein delta)
- CES1 (carboxylesterase 1)
- CHST12 (carbohydrate sulfotransferase 12)
- CLU (clusterin)
- CREM (cAMP responsive element modulator)
- CRISPLD2 (cysteine rich secretory protein LCCL domain containing 2)
- CXADR (CXADR cell adhesion molecule)
- CYBA (cytochrome b-245 alpha chain)
- DAG1 (dystroglycan 1)
- DUOX2 (dual oxidase 2)
- DUSP22 (dual specificity phosphatase 22)
- DYRK3 (dual specificity tyrosine phosphorylation regulated kinase 3)
- EEF1A2 (eukaryotic translation elongation factor 1 alpha 2)
- ENAH (ENAH actin regulator)
- ENPP1 (ectonucleotide pyrophosphatase/phosphodiesterase 1)
- EPAS1 (endothelial PAS domain protein 1)
- EPHX1 (epoxide hydrolase 1)
- FABP4 (fatty acid binding protein 4)
- FAM50A (family with sequence similarity 50 member A)
- FHL1 (four and a half LIM domains 1)
- FOXO1 (forkhead box O1)
- FYN (FYN proto-oncogene, Src family tyrosine kinase)
- G6PD (glucose-6-phosphate dehydrogenase)
- GAS1 (growth arrest specific 1)
- GATA3 (GATA binding protein 3)
- GNA11 (G protein subunit alpha 11)
- GNB5 (G protein subunit beta 5)
- GOLGA8H (golgin A8 family member H)
- GRK5 (G protein-coupled receptor kinase 5)
- H1-2 (H1.2 linker histone, cluster member)
- H2AC6 (H2A clustered histone 6)
- H2BC12 (H2B clustered histone 12)
- H2BC12L (H2B clustered histone 12 like)
- H2BC5 (H2B clustered histone 5)
- HEBP1 (heme binding protein 1)
- HEG1 (heart development protein with EGF like domains 1)
- HHEX (hematopoietically expressed homeobox)
- HOXA10 (homeobox A10)
- ID1 (inhibitor of DNA binding 1)
- IFT25 (intraflagellar transport 25)
- ISYNA1 (inositol-3-phosphate synthase 1)
- JAK1 (Janus kinase 1)
- JARID2 (jumonji and AT-rich interaction domain containing 2)
- JUN (Jun proto-oncogene, AP-1 transcription factor subunit)
- KIF2C (kinesin family member 2C)
- LAGE3 (L antigen family member 3)
- LAMP5 (lysosome associated membrane protein 5)
- LCN2 (lipocalin 2)
- MAN1A1 (mannosidase alpha class 1A member 1)
- MAN2A1 (mannosidase alpha class 2A member 1)
- METRN (meteorin, glial cell differentiation regulator)
- MKNK2 (MAPK interacting serine/threonine kinase 2)
- NEFH (neurofilament heavy chain)
- NELL2 (neural EGFL like 2)
- NQO1 (NAD(P)H quinone dehydrogenase 1)
- NR4A2 (nuclear receptor subfamily 4 group A member 2)
- NXN (nucleoredoxin)
- OAT (ornithine aminotransferase)
- ORM1 (orosomucoid 1)
- OSR2 (odd-skipped related transciption factor 2)
- PALLD (palladin, cytoskeletal associated protein)
- PASK (PAS domain containing serine/threonine kinase)
- PAX5 (paired box 5)
- PDPK1 (3-phosphoinositide dependent protein kinase 1)
- PEG10 (paternally expressed 10)
- PEG3 (paternally expressed 3)
- PRKAR2B (protein kinase cAMP-dependent type II regulatory subunit beta)
- PTP4A1 (protein tyrosine phosphatase 4A1)
- REEP1 (receptor accessory protein 1)
- RGS2 (regulator of G protein signaling 2)
- RPS6KA1 (ribosomal protein S6 kinase A1)
- RPS6KA5 (ribosomal protein S6 kinase A5)
- RTN3 (reticulon 3)
- SCGB2A1 (secretoglobin family 2A member 1)
- SELENOP (selenoprotein P)
- SEPTIN10 (septin 10)
- SETBP1 (SET binding protein 1)
- SHC1 (SHC adaptor protein 1)
- SHTN1 (shootin 1)
- SLC16A6 (solute carrier family 16 member 6)
- STAT3 (signal transducer and activator of transcription 3)
- STXBP1 (syntaxin binding protein 1)
- TACC1 (transforming acidic coiled-coil containing protein 1)
- TENT5A (terminal nucleotidyltransferase 5A)
- TESC (tescalcin)
- TGFBR3 (transforming growth factor beta receptor 3)
- TM7SF2 (transmembrane 7 superfamily member 2)
- TOB1 (transducer of ERBB2, 1)
- TRIM33 (tripartite motif containing 33)
- TSPAN13 (tetraspanin 13)
- TXNRD1 (thioredoxin reductase 1)
- UCP2 (uncoupling protein 2)
- VLDLR (very low density lipoprotein receptor)
- WFS1 (wolframin ER transmembrane glycoprotein)
- ZCCHC24 (zinc finger CCHC-type containing 24)
- ZFP36 (ZFP36 zinc finger CCCH-type)
- ZNF331 (zinc finger protein 331)

Down-regulated or lower (136):
- ABCC6 (ATP binding cassette subfamily C member 6)
- ABCE1 (ATP binding cassette subfamily E member 1)
- ADGRG1 (adhesion G protein-coupled receptor G1)
- ADORA2B (adenosine A2b receptor)
- AK4 (adenylate kinase 4)
- ANPEP (alanyl aminopeptidase, membrane)
- APOBEC3B (apolipoprotein B mRNA editing enzyme catalytic subunit 3B)
- AQP1 (aquaporin 1 (Colton blood group))
- AUTS2 (activator of transcription and developmental regulator AUTS2)
- AZGP1 (alpha-2-glycoprotein 1, zinc-binding)
- BBOX1 (gamma-butyrobetaine hydroxylase 1)
- BHMT (betaine--homocysteine S-methyltransferase)
- BTN3A3 (butyrophilin subfamily 3 member A3)
- CA12 (carbonic anhydrase 12)
- CALB1 (calbindin 1)
- CBR3 (carbonyl reductase 3)
- CCL2 (C-C motif chemokine ligand 2)
- CCL8 (C-C motif chemokine ligand 8)
- CD59 (CD59 molecule (CD59 blood group))
- CDC42EP3 (CDC42 effector protein 3)
- CDH2 (cadherin 2)
- CDH6 (cadherin 6)
- CFLAR (CASP8 and FADD like apoptosis regulator)
- COCH (cochlin)
- COL1A2 (collagen type I alpha 2 chain)
- COL8A2 (collagen type VIII alpha 2 chain)
- COPS7A (COP9 signalosome subunit 7A)
- CST1 (cystatin SN)
- CST3 (cystatin C)
- CX3CL1 (C-X3-C motif chemokine ligand 1)
- CXCL10 (C-X-C motif chemokine ligand 10)
- CXCL11 (C-X-C motif chemokine ligand 11)
- CXCL14 (C-X-C motif chemokine ligand 14)
- CXCL9 (C-X-C motif chemokine ligand 9)
- CYP4A11 (cytochrome P450 family 4 subfamily A member 11)
- DRAM1 (DNA damage regulated autophagy modulator 1)
- ECT2 (epithelial cell transforming 2)
- EDN1 (endothelin 1)
- EFS (embryonal Fyn-associated substrate)
- EGF (epidermal growth factor)
- ELOVL6 (ELOVL fatty acid elongase 6)
- ERAP2 (endoplasmic reticulum aminopeptidase 2)
- FABP7 (fatty acid binding protein 7)
- FCGR1BP (Fc gamma receptor Ib, pseudogene)
- FGFBP1 (fibroblast growth factor binding protein 1)
- FOSL1 (FOS like 1, AP-1 transcription factor subunit)
- GBP1 (guanylate binding protein 1)
- GBP2 (guanylate binding protein 2)
- GGH (gamma-glutamyl hydrolase)
- GSTA1 (glutathione S-transferase alpha 1)
- GTF3A (general transcription factor IIIA)
- HAPLN1 (hyaluronan and proteoglycan link protein 1)
- HDGF (heparin binding growth factor)
- HMGCS1 (3-hydroxy-3-methylglutaryl-CoA synthase 1)
- HMGCS2 (3-hydroxy-3-methylglutaryl-CoA synthase 2)
- HSPA8 (heat shock protein family A (Hsp70) member 8)
- ICAM1 (intercellular adhesion molecule 1)
- IDO1 (indoleamine 2,3-dioxygenase 1)
- IFNGR2 (interferon gamma receptor 2)
- IFRD2 (interferon related developmental regulator 2)
- IGFBP3 (insulin like growth factor binding protein 3)
- IGHM (immunoglobulin heavy constant mu)
- IGL (immunoglobulin lambda locus)
- ITGBL1 (integrin subunit beta like 1)
- JMJD6 (jumonji domain containing 6, arginine demethylase and lysine hydroxylase)
- KDELR3 (KDEL endoplasmic reticulum protein retention receptor 3)
- KLK10 (kallikrein related peptidase 10)
- KRT14 (keratin 14)
- KRT17 (keratin 17)
- KRT6B (keratin 6B)
- LGALS3BP (galectin 3 binding protein)
- LOX (lysyl oxidase)
- MAFF (MAF bZIP transcription factor F)
- MAPK13 (mitogen-activated protein kinase 13)
- MMP9 (matrix metallopeptidase 9)
- MOK (MOK protein kinase)
- MSMB (microseminoprotein beta)
- MTMR2 (myotubularin related protein 2)
- NAV2 (neuron navigator 2)
- NFKBIA (NFKB inhibitor alpha)
- NIBAN1 (niban apoptosis regulator 1)
- NMI (N-myc and STAT interactor)
- NREP (neuronal regeneration related protein)
- OXTR (oxytocin receptor)
- P3H2 (prolyl 3-hydroxylase 2)
- PBK (PDZ binding kinase)
- PDGFC (platelet derived growth factor C)
- PDZK1 (PDZ domain containing 1)
- PEA15 (proliferation and apoptosis adaptor protein 15)
- PHLDA1 (pleckstrin homology like domain family A member 1)
- PLAT (plasminogen activator, tissue type)
- POLE2 (DNA polymerase epsilon 2, accessory subunit)
- POSTN (periostin)
- PRSS23 (serine protease 23)
- PSMB8 (proteasome 20S subunit beta 8)
- PSMB9 (proteasome 20S subunit beta 9)
- PTN (pleiotrophin)
- PYCR1 (pyrroline-5-carboxylate reductase 1)
- RASGRP1 (RAS guanyl releasing protein 1)
- RBPMS (RNA binding protein, mRNA processing factor)
- RGCC (regulator of cell cycle)
- RHOBTB3 (Rho related BTB domain containing 3)
- RIN2 (Ras and Rab interactor 2)
- RUNX1 (RUNX family transcription factor 1)
- S100A2 (S100 calcium binding protein A2)
- SDC4 (syndecan 4)
- SERPINE1 (serpin family E member 1)
- SLC1A3 (solute carrier family 1 member 3)
- SLC2A1 (solute carrier family 2 member 1)
- SLC2A10 (solute carrier family 2 member 10)
- SLC2A5 (solute carrier family 2 member 5)
- SLC5A3 (solute carrier family 5 member 3)
- SMAGP (small cell adhesion glycoprotein)
- SORBS3 (sorbin and SH3 domain containing 3)
- SORL1 (sortilin related receptor 1)
- SPRY2 (sprouty RTK signaling antagonist 2)
- SRPX2 (sushi repeat containing protein X-linked 2)
- STC2 (stanniocalcin 2)
- TAGLN2 (transgelin 2)
- TMEM176B (transmembrane protein 176B)
- TNFAIP2 (TNF alpha induced protein 2)
- TNFAIP6 (TNF alpha induced protein 6)
- TNFRSF11B (TNF receptor superfamily member 11b)
- TP53 (tumor protein p53)
- TPM1 (tropomyosin 1)
- TPM4 (tropomyosin 4)
- TRAPPC3 (trafficking protein particle complex subunit 3)
- TRIB3 (tribbles pseudokinase 3)
- UBE2L3 (ubiquitin conjugating enzyme E2 L3)
- VCAM1 (vascular cell adhesion molecule 1)
- VCAN (versican)
- VEGFA (vascular endothelial growth factor A)
- WNT5A (Wnt family member 5A)
- XBP1 (X-box binding protein 1)
- XPO7 (exportin 7)
- YWHAE (tyrosine 3-monooxygenase/tryptophan 5-monooxygenase activation protein epsilon)
